Set: Clk3-Hmga2 Axis Impacts Identity GSE109093 3
Species: Homo sapiens
Database: Enrichr library RNAseq Automatic GEO Signatures Human
Study: GSE109093
Set type: genes differentially expressed between conditions of a GEO RNA-seq study

Up-regulated or higher (250):
AC104534.3, ADAM28, ADAT2, ADGRA2, AFDN, AGAP3, AK1, ALDH1A1, ALDH2, AOC3, APOBEC3G, ARHGAP4, ARMC5, ASAH1, ATF3, ATF4, ATP5ME, B2M, BAALC, BAHCC1, BEX3, BMX, C1orf162, C1QTNF4, CA8,
CAPG, CAST, CCL3, CCL3L3, CCNL1, CCNL2, CD34, CD37, CD3D, CD48, CD52, CD53, CD63, CD70, CD86, CD99, CDK5RAP3, CDRT4, CENATAC, CLCN7, CLDN10, CLK1, CPT1B, CSAD, CSRNP1,
CST3, CST7, CTSA, CTSF, CTSG, DDAH2, DENND2D, DHRS9, DMXL2, DNAJC4, DNHD1, DPEP2, DPP7, DYNLT5, EDEM2, EMP3, ENG, ERGIC1, EVPL, F12, FAM156B, FAM229A, FBN1, FCGRT, FHDC1,
FKBP10, FKBP2, FKBP8, FRY, FUCA1, GABARAP, GABBR1, GABRE, GALM, GBP5, GGT1, GGT5, GLIPR1, GNPTG, GP9, GPRC5C, HCST, HDC, HEXB, HLA-A, HLA-B, HLA-C, HLF, HMGA2, HOMER3,
HPGDS, HSD17B14, HSPG2, ICAM1, ICAM3, IDUA, IFI6, IFITM1, IFITM3, IGFBP4, IL13RA1, IQGAP3, ITGA1, ITGAM, ITM2B, KCND1, KCNQ1, KIAA0513, KIFC2, LOXL3, LPXN, LTBP1, LTBP4, LY6E, MAGED1,
MAP1LC3A, MC1R, MDFI, MEST, MLPH, MPG, MROH7, MT-CO1, MT-CO2, MT-CO3, MT-CYB, MT-ND1, MT-ND3, MT-ND4, MT-ND5, MT-ND6, MTATP6P1, MTRNR2L1, MTRNR2L11, MTRNR2L12, MTRNR2L6, MTRNR2L8, MTSS1, MUC13, MYO1C,
N4BP2L1, NBPF8, NENF, NFKBIA, NFKBIZ, NKG7, NLGN2, NPC2, NPIPB3, NPIPB5, NPTX2, OST4, P2RX1, P2RY11, PAQR6, PARP10, PCGF2, PDE1B, PELO, PGGHG, PLTP, PNPLA7, PPIB, PRDX5, PRG2,
PROCR, PRSS57, PSMB8, PTMS, PXDN, RAB13, RABAC1, RANBP17, RENBP, RGS12, RHOC, RNASEK, RNASET2, RNF157, RP11-159D12.5, RP11-231C14.4, RP11-568K15.1, RP11-704M14.2, RSRC2, S100A11, S100A6, SAT1, SCPEP1, SDR39U1, SELL,
SELP, SERF2, SERPING1, SGSH, SH3BGRL3, SH3TC1, SHFL, SIPA1L2, SLC2A5, SLC6A13, SMARCD3, SNHG32, SORL1, SPARC, SPATA20, SPINK2, SREBF1, SSR4, SSXP10, TAP1, TBCD, TCIRG1, TDRD9, TECRP1, TGM5,
TIMP1, TLE5, TMEM219, TMEM256, TMEM258, TMSB4X, TNFRSF14, TNFRSF4, TPM2, TPSAB1, TPSB2, TSPAN4, TTLL3, TYROBP, TYRP1, UBA7, UGT2B11, UPK3BL1, WBP1, WDFY4, WDR83OS, WWC3, YPEL5, ZNF316, ZNF700

Down-regulated or lower (250):
DDX46 PIK3CG RPUSD3 NDE1 LDHA WEE1 AK3 SART3 SRP72 SLC19A1 PKIB SMARCA2 PALD1 CLSPN SLC12A2 CDKN1B PRKAG2 HS2ST1 PLK1 SLC18A2 DEPDC1B SF3A1 FKBP4 ZNF644 SSRP1
GTF3C4 CDK6 SUZ12 TMX1 IPO7 AL034550.1 PRF1 F2R LMBR1 ADGRB1 TBC1D4 MBOAT2 HMGCS1 G3BP2 PANK3 KDM1B NIN EIF3CL ZNF502 IRAG2 PLXNA2 ME2 KCNK5 ZNF93 CTSZ
NUDT19 TOR1AIP1 ZNF718 PTBP3 AC090094.1 DEK HDHD5 DCAF12 LTK CTD-2331H12.8 MAP4K4 RAB14 DIP2B CERS6 GCNT1 ACAP2 ADAMTS1 PRR12 ADGRG1 AL513122.2 ZIK1 CRACD EZH2 GOLM1 LFNG
ANTXR2 OSM HP1BP3 PC HNRNPUL2-BSCL2 CHST2 MSMO1 MTDH C3AR1 RXFP1 SLC46A1 ACOT7 TOP1 FAR2P4 PBRM1 PPAT CKB SLC16A1 AZIN1 SMARCC1 HK2 NCOR1 CMBL B3GALNT1 HACD4
SMARCA5 ZNF516 DHCR24 FBXO45 ITGA4 COCH FAM120A OXCT1 ZDHHC20 YWHAQ MYCN RAD23B DLAT ABCE1 SESTD1 U2SURP BCAT1 XRN2 PGM2 CRYGD PRR11 NOMO3 MTPN OBI1 ITPRIPL1
RUNX1 HOPX ATP11C IVNS1ABP NUDT21 TRERF1 SMC2 SLC35F2 SOX4 DOCK10 NCAPD3 PTPN11 CAND1 GNPTAB IGLL1 NPR3 NRXN2 TMEM97 MEX3B CDC6 AMOTL1 B4GALT5 AACS DNAJA4 CTPS1
RAB31 CAPRIN1 FAR2P2 PTPRG ACTR2 ANXA6 BRI3BP HSPH1 SLC39A8 PRMT5 SCYL2 EXO1 DNMT3B CDCA7 OSBPL8 NFIC DCK IREB2 IGF2BP1 HSP90AA1 RRM1 MLH3 CYP2S1 PM20D2 CEMIP2
CPVL GPR32 HEG1 UBE3A VPS13C COL4A5 ATP2C1 FKBP5 TAGAP FAT1 COL11A1 SMC1A MCM10 MACROH2A2 APPL1 TTLL12 NETO1 UBQLN1 KIAA0930 MFAP3 ATP1A1 TEX15 S100A16 MCM8 ITM2A
ZFP91 HMGCR IL17RA WDR3 PTPRCAP NUCKS1 CLDN5 GALNT1 SMC4 SLC35F3 ZNF772 MGAT5 NUP58 PKP4 EEF2K EPB41L2 SF3B3 CCP110 NF1P8 PPA1 LYPLA1 KNL1 TTF2 TMCC2 PREPL
ZNF542P HSPA1A XYLT1 KIF2A ATP2A2 GPX7 GP1BA IL33R NUP210 ANGPT1 ORC1 TNPO1 CD7 GTF2I ODC1 IKZF1 PSMD2 ITM2C ARRB1 GEMIN5 ZC3HAV1L NCBP1 PARP1 PRKDC IPO5
